# CRCGN015_MCF10A.WT.HP_24H:H04

Organism: Homo sapiens
Source: Harmonizome dataset Carcinogenome Chemical Perturbation Carcinogenicity Signatures
Set type: small molecule perturbation
Association: gene-small molecule perturbation associations by differential expression of gene following small molecule perturbation
Measurement: gene expression by L1000 assay

DMBA 99.96 um perturbation at 24 h in MCF10A.WT.HP (Carcinogenome)

Increased expression (31):
MLLT11, HMGA2, SYNGAP1, BLMH, SERPINE1, PDIA5, CTNNAL1, AGL, WIF1, AGR2, DHRS2, STN1, PRKCH, GLRX, CBR3, PNKP, TIAM1, DTD1, TTC28, USP6NL, ZMIZ1, KIF14, GARS1, CHIC2, NUCB2,
PTTG1, NT5E, TPD52L2, EGR1, RAC2, B4GAT1

Decreased expression (42):
- MSMO1 (methylsterol monooxygenase 1)
- TES (testin LIM domain protein)
- GADD45B (growth arrest and DNA damage inducible beta)
- PCCB (propionyl-CoA carboxylase subunit beta)
- YME1L1 (YME1 like 1 ATPase)
- STIMATE (STIM activating enhancer)
- DNAJA3 (DnaJ heat shock protein family (Hsp40) member A3)
- PIK3C2B (phosphatidylinositol-4-phosphate 3-kinase catalytic subunit type 2 beta)
- S100A8 (S100 calcium binding protein A8)
- HAT1 (histone acetyltransferase 1)
- DNAJB1 (DnaJ heat shock protein family (Hsp40) member B1)
- PRR15L (proline rich 15 like)
- CIAPIN1 (cytokine induced apoptosis inhibitor 1)
- SH3D19 (SH3 domain containing 19)
- NSDHL (NAD(P) dependent 3-beta-hydroxysteroid dehydrogenase NSDHL)
- NR2F6 (nuclear receptor subfamily 2 group F member 6)
- SOAT2 (sterol O-acyltransferase 2)
- LYPLA1 (lysophospholipase 1)
- SNX15 (sorting nexin 15)
- ITGAE (integrin subunit alpha E)
- FCN3 (ficolin 3)
- FAIM (Fas apoptotic inhibitory molecule)
- SORBS3 (sorbin and SH3 domain containing 3)
- ORC4 (origin recognition complex subunit 4)
- SPHK2 (sphingosine kinase 2)
- MAIP1 (matrix AAA peptidase interacting protein 1)
- LMBR1 (limb development membrane protein 1)
- PDSS1 (decaprenyl diphosphate synthase subunit 1)
- SLC2A9 (solute carrier family 2 member 9)
- BRF2 (BRF2 general transcription factor IIIB subunit)
- IRF8 (interferon regulatory factor 8)
- GADD45G (growth arrest and DNA damage inducible gamma)
- GTPBP8 (GTP binding protein 8)
- SLC2A6 (solute carrier family 2 member 6)
- NOL3 (nucleolar protein 3)
- PLPBP (pyridoxal phosphate binding protein)
- LCAT (lecithin-cholesterol acyltransferase)
- MRPL15 (mitochondrial ribosomal protein L15)
- PMM2 (phosphomannomutase 2)
- RIOK3 (RIO kinase 3)
- HSPB1 (heat shock protein family B (small) member 1)
- TFEB (transcription factor EB)
